Gene list: SB-216763
Species: Homo sapiens
Database: Enrichr library LINCS L1000 Chem Pert Consensus Sigs
Set type: genes differentially expressed after treatment with a drug or compound
Resource: https://maayanlab.cloud/sigcom-lincs/#/Download

Up-regulated or higher (246):
MAPK6, TSR1, CYCS, NUP62, COL6A2, SCD, FAP, CXCL5, PNP, CCL8, INSIG1, TRIP13, SERPINA1, PUM3, NOLC1, MMP3, COL18A1, CHERP, HSP90AA1, TFDP1, TNC, NOP16, CD93, MRPL12, CFB,
LIPG, OLFM4, PRMT5, UTP14A, IL13RA2, FRZB, SCG2, MTPAP, COASY, FEN1, MCM2, DYRK3, CXCL8, LUM, GRPEL1, SUV39H1, SERPINF1, MLPH, GAR1, SPON1, S100A2, ASRGL1, CTSK, TTR, LRP8,
COL3A1, XBP1, MMP12, PAK1IP1, PLAUR, AHNAK2, NXT1, EGR1, CD36, EGR2, SPATS2L, GUCY1A1, BOP1, MLEC, GAL, ADO, MAFB, CA2, CCND1, CXCL14, CHI3L1, NCLN, CEACAM1, ANGPTL2, CAD,
BYSL, CLUH, THBD, WDR12, SLC39A14, PODXL, CHGB, SLC20A1, CDK4, MRPS2, AGT, PPRC1, RRS1, LRRC15, SCGB2A2, CHGA, LTF, DTL, DDX21, ARL4C, CCDC86, EDNRA, PUS7, FARSA, MMP11,
MSX1, RPIA, CDH1, GRIA2, TFF1, NOP56, PNN, RRP1B, CLIC5, SPARCL1, NOC3L, MRPL3, DDX39A, SCG5, SPRY2, THOP1, CDC6, MAK16, LGR5, REG3A, LAPTM4B, DDX10, PCSK1, MMP7, SOX9,
QPRT, COL6A1, MXRA5, ZNF593, TCN1, IRAK1, AHCY, DPH2, ID1, GEM, CD320, CCT2, UTP3, TPD52, POLE2, LIF, MCM10, CCNE1, GALNT3, COL15A1, GPI, NAA15, GPM6B, FASN, MCM4,
TFRC, SDF2L1, ADGRA3, RRM2, GGCT, SORD, STEAP3, TDO2, BHLHE41, TMEM97, TUBG1, HNRNPAB, RRP12, UGT2B28, SNRPA1, CCN3, SST, MYBL2, PI3, G0S2, SRPRB, ODC1, PDCD11, TCERG1, NME1,
SLC39A4, TPPP3, PRR7, HSPA9, PFDN2, RNF144A, GINS1, RRAGD, SLC5A6, NOP2, SLC25A32, ASPN, CDC20, HSPD1, CLPB, EGFL6, MCM6, BHLHE40, CFI, PARP2, HSPH1, CCL2, YTHDF1, QDPR, SCGB2A1,
ZWINT, DKC1, SPHK1, FABP5, WSB2, KAZN, PDZRN3, SRM, EYA2, WDR43, PCDH9, MTHFD1, DDIT4, TSLIG3A, COL14A1, PUS1, FOSL1, GNL3, PLAU, TAP2, TIMELESS, TMEM158, GNPDA1, PDSS1, IFRD2,
WDR3, RGS5, REG1A, TIMM13, ABCE1, LRRC59, SCGB1D2, TIMCC, IL1RN, ESR1, CDC25A, CXCL1, GRWD1, ZNF512B, PPIF, CDCP1, MRTO4, SLC19A1, MUC16, ALDH18A1, FASTKD5

Down-regulated or lower (247):
DNAJB4, SCPEP1, HMGB2, STAR, CDKN1B, MYO6, SELENOW, BASP1, ATP9A, IFITM2, KDM3A, DHX40, RPS6KA2, APLP2, RASA1, SGK1, PINK1, ABCG1, TUFT1, MAT2B, SLC38A2, PBXIP1, NEK7, SLC1A1, KLHL24,
MT1E, HSD17B6, ADGRG6, IGF1R, TST, IGFBP1, CNIH4, SCGB1A1, MAP3K7CL, RABGAP1, MAP1LC3B, WNT5A, LEPROT, PDGFRA, FOXO1, IFITM3, MAOA, DAPK1, TNFSF10, SYF2, CSRP1, CBLB, CRBN, HECA, CTSD,
TCF7L1, POLD4, TGIF1, CDK7, SH3BGRL, TXNRD1, GCC2, NUDT11, ATG14, PDCD4, TRIOBP, LANCL1, TNNT1, FST, DMPK, TSC22D3, MYL12B, PPP1R12A, TFDP2, IRS2, DIPK1A, DEPP1, DAB2, TMT1A, ORAI3,
FBN2, GATA6, FEZ1, TSG101, DYNLT1, UBE2L6, FOXO4, RAB5B, SMURF2, THBS1, HOPX, FGG, AMIGO2, FZD2, AAMDC, RRAS2, EIF5A, STK17A, PIK3IP1, PSMG2, BACH1, EFNA1, TAX1BP1, IL7R, PAPSS2,
SMAD3, RNF13, LMOD1, ABHD4, LITAF, NBR1, PTPN12, CD3D, COXFA4, CRIM1, OLR1, PTPN13, CCN2, LMO3, P3H2, SYT17, MYC, RB1CC1, ZNF277, FADS3, GADD45B, CD55, CREBL2, ABCC3, AVPI1,
BNIP3L, CDC42EP3, CFD, CITED2, CALCOCO1, MKRN1, PNRC1, CAV1, FBXO11, CTH, PDGFC, AXL, GNLY, JADE2, GRK5, NOTCH2NLA, CCDC28A, CAVIN2, ALOX15B, CDH13, NDRG1, GLRX, IFITM1, TLK2, PSG5,
NKX2-1, GABARAPL1, PHACTR2, MT1HL1, IGFBP2, CDK19, TMSB15A, NCOA3, NR1D2, WASF1, CRYBG1, TLE4, HDAC5, RBPMS, GABARAPL2, SPSB3, TXNIP, CEBPD, DUSP1, TRIM22, HSD17B11, CCDC90B, F2R, ITM2A, KLF2,
TPM2, MT1G, SFTPB, TMEM59, ARID5B, DPYSL2, SWAP70, FN1, YPEL5, TMEM50A, SNAP23, FYN, HBP1, CRIPT, PPM1B, MXI1, PAWR, UBE2B, ANKRA2, APOD, MAP2K5, KLHDC2, YPEL1, ZBTB16, AMOTL2,
IGBP1, TBL1X, EAPP, OPN3, NEDD9, PTGIS, SLC38A1, RHOB, ME1, EFEMP1, CHIC2, CD9, TFPI, CEMIP, TIPARP, MARF1, WDTC1, ENC1, CCNG2, MBNL2, TMEM123, SCNN1A, ING4, CDK14, FOXO3,
IMPA2, RRAS, PFDN4, DHRS3, DRAM1, TNIP1, KCTD3, CAV2, LBH, LIMCH1, OXTR, MT1H, DYNLRB1, LTA4H, DCAF6, BTG1, CHMP5, OGA, SLC16A4, FRAT1, NRGN, TSC22D1
